Set: NR5A2 knockdown 96h PC3
Species: Homo sapiens
Database: Enrichr library L1000 Kinase and GPCR Perturbations
Set type: genes differentially expressed after knockdown, knockout, mutation or overexpression of the named gene
Resource: https://clue.io/

Up-regulated or higher (300):
ABL1 ACSBG1 ADAM22 AICDA AKAP6 ALOX12P2 ALPK1 ANXA2P3 APBA2 APOL3 ARHGEF15 ARHGEF3 ASMTL-AS1 ATP2A1 ATP4A ATP4B ATP6V1C1 AVPR2 B3GALT1 B3GALT5 B4GALNT1 BAIAP3 BARX1 BCKDK BET1
BFSP2 BICDL1 BLCAP BMP2 BTNL2 C10orf95 C1QL1 CACNG1 CAMK2G CAMKK2 CANT1 CASP10 CBLB CBLIF CBX8 CCDC87 CD93 CDHR5 CDIP1 CDKL1 CDON CDR1 CDX2 CEACAM3 CEP41
CFAP46 CHEK2 CMA1 COL8A1 COQ8B CORO1A COX6A2 CRYBG2 CRYGC CSGALNACT2 CTC1 CTDSPL CUEDC2 CXCL2 CYLC1 CYP2A7 CYP46A1 CYRIB DDX27 DECR2 DEPTOR DGCR2 DIAPH2-AS1 DNMT3A DOP1B
DRD1 DRD5 ECH1 EDA EEA1 EFNB1 EIF3A EIF3J ELL ELSPBP1 EPB41L4A-DT EPHA5 EPHA7 EPPIN ERCC1 EYA3 FAM114A1 FAM162A FAM90A1 FBXW4P1 FGD2 FICD GARNL3 GAST GBX1
GLI2 GNAT3 GPR12 GPR75 GRIN2B GRM2 GSDMB GSTT2 H1-1 H2AC18 H2AC4 H2BC14 H2BC7 H3C8 H4C6 HAUS5 HCG9 HEXA HS1BP3 HSPB3 HTR4 HTRA1 IFNA14 IFNA6 IFT122
IGFBP7 IGKC IGKV1D-8 IL17A IL22RA1 ILF3 INHBE INTS1 IQSEC2 KATNBL1 KCND1 KCNMB3 KDM4C KIF13A KIF5A KIR2DS3 KIR2DS4 KNOP1 KRT12 KRTAP2-4 LAMA1 LILRA5 LINC00474 LINC01558 LMAN2
LMO4 LOC100130331 LRIG2 LRP2BP LY6G6E MAD1L1 MAGEB4 MAGEC3 MAP2K5 MAP2K7 MAPK7 MAPK9 MAPKAPK5 MBTD1 MC2R MCF2 MCM3AP MEOX2 MGA MGAT1 MKRN3 MMS19 MON1B MPHOSPH8 MRC2
MSRB2 MT3 MTCL2 MTMR14 MTNR1A MUC2 MYF5 NCF4 NDUFAF5 NEK11 NES NEUROD2 NEUROD6 NEUROG3 NGLY1 NHEJ1 NHERF4 NIPBL NKX2-5 NOC3L NOL3 NUDT7 OBSCN ODR4 OMG
OR11A1 OR2F1 OR2F2 OR3A1 OSBP OTOF P2RY4 PCID2 PDE4DIP PFKFB2 PISD PITPNM1 PKD1 PLAC4 PMM1 PNP POFUT2 PPP1R37 PPRC1 PPY2P PRAMEF10 PRKAG2 PRKG1 PTGIR PXDN
RACK1 RAPGEF4 RECK REEP2 RFX3 RIF1 RIPK4 RPGR RPP38 S100PBP SAMD4B SCIN SCN9A SCRN1 SHC1 SHFL SKIL SLC12A5 SLC1A7 SLC27A3 SLC30A4 SLC5A1 SLC9A2 SMIM2 SNX1
SNX13 SOX4 SPATA1 SPATA2L SPRING1 SYDE1 TAAR3P TAF1B TARS1 TBC1D31 TBC1D8 TBX4 TBX6 TECTA TEX12 TIMP2 TM4SF5 TMEM161A TMEM212 TNXB TOP6BL TOX4 TP53I11 TRAPPC6A TRAPPC9
TRPC1 TRPC3 TRPV5 TTTY15 TXNIP UNC5B USP49 UTP25 VAC14 VIL1 VPS13B WLS WSCD2 YBX3 ZBTB7A ZC3H7B ZFP36 ZKSCAN7 ZNF155 ZNF208 ZNF292 ZNF589 ZNF639 ZNF667 ZNF816

Down-regulated or lower (300):
CADPS, MAP3K6, ANO1, MTDH, SS18L1, SNRPE, TSC22D2, ACRV1, H1-3, KCNH6, SLC7A6, GFOD2, ZNF646, WASF3, GP1BB, MORC3, ARHGEF12, CSNK1G2, MATR3, ATXN7, PVR, KLK13, ENTPD2, CRCP, ASTN1,
PTPRJ, NRF1, TMPRSS11D, MAU2, RNF7, STAT2, OPA3, FOXRED2, TMEM242, CA5BP1, HMGXB3, TIMELESS, HYAL3, C16orf95, MOSPD3, PPP2R5D, GP6, FSCN2, TMPRSS6, LPAL2, MAZ, AACS, AKIRIN1, RBBP5, LUC7L2,
PIGC, SRSF2, GIT1, CDK4, NUP85, NFKB2, ILK, PTPA, HSPA8, PGK2, PGBD5, NUBP2, ANKS1B, TSPYL4, SNRNP27, RPS24, MED27, PTPN21, DGKQ, PPM1G, CCDC9, ZNF613, PMS2P5, BIRC5, CSN3,
LTB4R2, IGHG1, NUP188, SH3BP5, LLGL2, ZAP70, SMARCA2, CELF3, STAP2, NUDCD3, DHX29, YJU2B, SLC25A31, GMCL1, HS3ST1, RAD17, CCDC70, TCEAL1, SLC17A2, TCP11, RNFT1, SCAND2P, ATG3, LRCH1, SSTR1,
DHODH, SOSTDC1, SAYSD1, TOR1AIP1, PDPR, ERLIN2, NCAPG2, HTR7P1, AP1S1, SLC12A1, FBXO41, LPCAT3, JPH2, PI4KB, HSD17B3, ZHX3, SRP9, PMPCB, KDM5B, BORCS8, ITSN2, SENP5, TBC1D10B, DDX52, PSMB1,
SDF2, CYP2C9, TULP1, AGFG1, STAM2, XPO6, GPR107, FXN, PLAA, ADD1, SLC18A1, PIP5K1A, KDELR3, ASCC3, NUMA1, MTMR10, POM121, PRRG2, ELP1, DMWD, TAF6, KBTBD4, LLGL1, KCNA4, ARSB,
TAOK2, ZMAT5, GABARAPL3, FASTK, BBX, GDAP2, CACNA1G, PTPRA, CD8B, FANCI, REV1, SPATA2, BRIP1, SRRT, NUP93, SNHG20, ZNF510, LOC100131510, FAM174C, DKKL1, SLC9A8, SLC39A9, PLAAT4, CNTN1, WRAP73,
DICER1, LBR, PAK4, PIK3C3, DZIP3, CCDC134, KRT37, CINP, P2RY1, UCN, TBC1D19, RRP1B, PLOD3, OR7A10, KIR3DX1, RNF126P1, CDH20, CNOT9, TRA2B, IST1, GAGE1, PCDHB17P, PNMA2, MUS81, KRT10,
LANCL2, POLDIP3, EIF4B, NAA80, TAF6L, RABL3, COL18A1, RAB28, HSPA4L, IRGC, APPL1, RBBP9, LOC100128640, TOMM70, CNOT1, CBL, SLC35A1, PCNA, MYL7, TRAPPC14, DMTN, BECN1, JADE1, CD47, PLEKHA8P1,
SMG6, CCN6, BRCA1, UBE3C, DONSON, DCAKD, KRT84, PAX4, GABRA3, LSG1, PTPN11, MYOD1, ZMIZ2, GPR25, RSU1, TRAF2, DMAC2L, POU3F3, DCAF1, RFC5, PEX12, LINC01711, BOK, ELOA2, ADGRG3,
KRTAP4-7, CEP76, EMC1, THAP11, CD33, KIF15, MEGF9, WNT4, RPP30, GART, MCOLN3, CSN2, CAPN15, GIN1, MPL, BAG5, AANAT, GDAP1, RPS3, RABIF, RPS15A, EXOSC2, LYRM1, PAN2, EPN2,
CHTOP, PMS2P3, PPIG, SDHB, CTNNA2, HSP90AA1, TSFM, LTC4S, ONECUT2, ODAM, BTD, SMAD6, CYREN, TFR2, TRAPPC8, PRC1, LYN, C2CD5, UNC45A, SERINC3, SCAPER, ORC5, ATF6B, SOS2, HADH
